Organism: Homo sapiens
Source: Harmonizome dataset Tahoe Therapeutics Tahoe 100M Perturbation Atlas
Set type: drug perturbation
Association: gene-drug perturbation associations by differential expression of gene following drug perturbation
Measurement: gene expression by RNA-seq

Increased expression (100):
COL6A3 MT2A SLC7A2 VEGFA PLEC MT1X HIPK2 MYH9 FLNA PTPRG SOD2 POLR2A NFE2L1 PRELID2 RPL37A RERE ANGPTL4 NAV2 EEF2 TGFBI STXBP5 EGR1 ITGA5 TOP1 ANKRD11
HDAC9 MYO1B ST3GAL1 ABTB2 P4HB PID1 HIVEP2 PPM1L APP SLC39A14 DDX5 SEPTIN9 RPL11 PRRC2C RPS3 BACE2 RPL26 INTS6 YAP1 RACK1 CNOT12 EEF1D LTBP1 IL6ST RCC1
AKAP12 PPP1R15A NSMCE2 ANKRD28 CTIF KLC1 EFNA5 DPYSL2 ADAM32 FGD4 CDK19 HSPA9 GLRX GLS2 KDM6B RPS8 ARID1A RPS12 HNRNPH1 SON EIF4G3 STC2 RPL9 GOLGA3 NHSL1
MAD1L1 TTC17 TBC1D8 PHC3 GLCCI1 CAMTA1 LENG8 RB1CC1 SVIL RPL23 DCLK1 AGO2 TNFAIP3 SRRM2 SEC61A1 RPS10 BRD4 MAP4K4 PITPNC1 PPP6R3 ERGIC1 MGST1 NEK10 NIPBL UGCG

Decreased expression (100):
IGFBP3, HSPA5, FN1, TIMP3, VIM, TRIO, GAPDH, SERPINE1, CD44, FBN1, HSP90B1, PSD3, CXCL8, EXT1, SPOCK1, TPM4, VCAN, SEMA5A, IER3, COL1A1, ATP13A3, PDE10A, YWHAZ, ADAMTS6, PLOD2,
ENO1, MARCKS, ZBTB20, KCNMA1, MAP1B, CANX, COL1A2, NALF1, FNDC3B, CADM1, TM4SF1, MAP4, RBMS3, ELL2, GBE1, GOLGA4, ERO1A, GLIS3, MTSS1, TRPS1, ITGB1, SLC5A3, HSP90AB1, EGFR, LMAN1,
PABPC1, BNC2, KMT2E, DSTN, PGK1, PAPPA, FTH1, PDE3A, NDRG1, DPYSL3, INHBA, EDIL3, DCBLD2, TMEM158, AHNAK, STC1, SLC24A3, ZNF292, CALD1, CDH13, ITGA2, ABI3BP, FTL, TRAM1, LOXL2,
RRBP1, SQLE, CALU, SETD5, ANXA2, SMYD3, SBF2, NAV1, EPHB1, PRRC1, RAB2A, BHLHE40, PDIA3, LGALS1, USP3, ARRDC3, JARID2, STAT1, ZFPM2, PHLDA1, PALLD, NKAIN3, SEPTIN7, PARP14, TMEM263

Set: Triamcinolone_HS-578T
Triamcinolone perturbation in HS-578T cell line (Tahoe Therapeutics)
